# CRCGN016_MCF10A.WT.HP_24H:E16

Organism: Homo sapiens
Source: Harmonizome dataset Carcinogenome Chemical Perturbation Carcinogenicity Signatures
Set type: small molecule perturbation
Association: gene-small molecule perturbation associations by differential expression of gene following small molecule perturbation
Measurement: gene expression by L1000 assay

vinyl acetate 104.0 um perturbation at 24 h in MCF10A.WT.HP (Carcinogenome)

Increased expression (11):
FZD7 ADGRE5 ABCC5 DHDDS SRC AGR2 USP6NL ATP1B2 TLR4 REG1B SULT4A1

Decreased expression (12):
- DNAJA3 (DnaJ heat shock protein family (Hsp40) member A3)
- TRIB3 (tribbles pseudokinase 3)
- PPP2R5E (protein phosphatase 2 regulatory subunit B'epsilon)
- TLCD3A (TLC domain containing 3A)
- MSMO1 (methylsterol monooxygenase 1)
- CANT1 (calcium activated nucleotidase 1)
- ACAA1 (acetyl-CoA acyltransferase 1)
- MAPKAPK3 (MAPK activated protein kinase 3)
- TIMP1 (TIMP metallopeptidase inhibitor 1)
- HAX1 (HCLS1 associated protein X-1)
- S100A8 (S100 calcium binding protein A8)
- TNFRSF4 (TNF receptor superfamily member 4)
